Organism: Homo sapiens
Source: Harmonizome dataset LINCS L1000 CMAP CRISPR Knockout Consensus Signatures
Set type: gene perturbation
Association: gene-gene associations by differential expression of gene A following perturbation of gene B
Measurement: gene expression by L1000 assay

Increased expression (250):
IFI27 IFI6 MAP7 MX1 EIF1AY IFIT1 ATF3 MT1X ISG15 MT1F CRYAB RPS4Y1 GPX3 KDM5D CLU MT1E HSPA1A MT1G KRT23 CLEC3B MT1M GAPDH CHEK2 HBB AQP1
DHRS2 KRT14 MMP1 NRCAM ACKR3 MYBPC1 MT1H HERC5 AQP3 FAM107A CADM1 TACSTD2 PPIF PUF60 TNNT1 CXCL5 IL1R1 MT1HL1 IRF7 HERC6 KLK5 ADGRG6 AREG UGT2B28 ALCAM
IFIT3 BST2 EIF5A PTHLH DNAJA3 SGCE RAB11FIP1 SLC38A1 KRT5 DEFB1 HOPX IER5 JUP GUSBP3 KRT7 FLRT3 HSPB8 TM9SF3 BBX IFI44L GSTM3 ZNF721 PERP KLHL41 SCG5
DDX3Y PDZK1 HSD17B2 SERPINB2 ADIRF TUFT1 CRIP1 SLC2A10 VAMP8 SCGB2A1 NOTCH2NLA KLF6 RIGI HSPA2 ADAMTS5 GUCY1A1 GPM6B TFPI CDKN1A TNNC1 CA2 PAPSS2 MX2 ABCB1 ARHGAP29
SLPI TAC1 INHBE OXTR EEF1A2 MYOT MT2A SDC4 CASP2 VWF MYL2 CLIC5 EEF1D SP110 GNG11 SIK1 PEG10 SCGB2A2 GLDC CRK INPP4B ALDH8A1 FCN3 CXCL14 IRF9
MYL1 SRPX CKM TRPS1 CST6 SPARCL1 TNFRSF10B STIP1 CRP PFKP GLA TIMP2 GULP1 ISG20 SYNM MEF2C LYPLA1 TSPYL5 CFD KYNU NPIPB3 OAS2 PTGER4 DUSP3 GSK3B
ECM1 CYP4B1 CXCL6 TNFAIP6 SLC1A1 NEBL EFNA1 USP9Y TMEM45A LY6E FN1 RSAD2 KRT8 LMCD1 MB IFI44 HOMER1 CSRP2 SLC27A6 HMGCS2 OASL BAD RYBP MYOZ2 BMP2
TNNI2 ZBED2 MOK SST PLA2G4C DDX60 TTN TSPAN13 JAM2 SPINT1 AZGP1 OAS1 AOX1 SPINK2 ENO3 TFPI2 MNAT1 TMEM100 KCNJ15 HEY1 AHR FABP5 F2RL1 TCIM ZNF160
SMPX UBE2L6 TPBG THBS2 RTN2 CLDN5 IFIH1 BCAS1 KRT19 PHYH SELE TYRP1 FABP4 AMIGO2 PROM1 ACTA1 OLFML2A TNNI1 MATN2 DNAJB1 SCUBE2 DUSP11 GPR137B QKI ENPP1
SGK1 TNNC2 SP100 TGFBR3 NRIP3 SLC30A1 TIMP1 MGLL AKIRIN1 WWTR1 COL4A3 PCDH17 IFIT5 ELF5 IFI35 CYB5R2 AKR1C3 ATP6V1G1 FLT3 SLN HSPA6 RNF103 KHDRBS3 FBXW12 EIF3G

Decreased expression (249):
LTF, SMC1A, TRIB2, ENO2, MMP9, MMP12, CD2, SIRT3, TMC5, PRKCA, EPHB2, CEACAM5, SERPINB9, ZDHHC6, FCER1G, PRKAR2B, POU2AF1, USP7, CD8A, RGS4, ADORA2B, LEF1, CNN3, IL2RG, CD48,
LCN2, GZMK, SCD, ITK, ATP10B, GALNT12, LGALS13, NELL2, IL2RB, CD3D, CD27, LTB, MNDA, OLFM4, RAD23B, PRKCB, PRDX2, CHST2, EIF2AK2, ZBTB18, MPP1, ITGAM, ACSL5, CEACAM6, PGGHG,
SERPINE2, SUN1, KIF20A, GZMA, SELENBP1, ANP32E, CD200, REG1A, FCN1, GET1, NNT, DPYD, TFF1, GSTA4, LGR5, PLAAT4, TNC, PGD, HLA-DPA1, COLEC12, CST7, EFEMP1, CHKB, IKBKE, CHP1,
CCL4, CASP10, RASGRP1, NTS, CYTIP, XIC, LAIR2, CHI3L1, IPO5, PDZK1IP1, S100A9, ALDH2, JCHAIN, SKP2, FYB1, FCGR2A, MARCKS, CXCL9, WFDC2, CXCL13, CDC42EP4, ITGA6, ITGB2, LCP2, IL7R,
TMEM14B, LMNB1, TADA2A, BIN2, NME4, ITGA4, GSPT1, ICMT, HMGB2, MTARC1, SFRP1, PTCH1, PLBD1, CD209, ADCY1, TMEM158, HLA-DQA1, NFE2L3, GNAO1, PPT1, ACACA, CEACAM7, TCN1, KLRB1, FAM120A,
TRMT5, MUC4, ACTN1, PCOLCE, FBLN1, JMJD6, DUOX2, PRP4K, AMT, S100A12, FBXW2, SLC37A4, FAM8A1, MDFIC, KPNB1, DHRS3, HP, CALML4, CYBB, PTK2, NDUFA5, SEMA4D, ALAD, PRUNE1, MEIS2,
SSBP3, PTP4A2, SLC7A1, SMAD7, BPI, CLSTN1, GABBR1, SORL1, HMGN4, NHERF1, FGL2, CCNA2, PRF1, CD177, PAK1, NQO2, BCL11B, HLA-DOB, ELOVL5, EIF1AX, CALD1, SERPINF1, NCKAP1, SAMSN1, SLC2A4RG,
SLC35E2B, GPA33, CNTNAP2, LRBA, CDA, AGPAT1, RXRA, CLNS1A, ST3GAL6, EMP3, SEMA4A, MTMR4, DDAH1, ASXL2, RTN3, NPM3, LYZ, POLG2, VEGFA, DHRS11, SELL, ELP1, SUCLG2, DNPH1, ANKS1B,
CAPNS1, CCL2, ST6GAL1, CD3E, STUB1, CLCA1, CITED2, ACAT2, HERC1, KLF1, ANP32B, CCL19, MEX3D, PLEK, SIRPG, CCDC85B, HOXC6, NEO1, KIF1B, TREM1, ITPR3, CEACAM8, CLEC4A, BTN3A1, FCGR2B,
DMBT1, RSAD1, KDM7A, FPGS, HSD17B8, ALOX5AP, ROGDI, GALC, PXN, PIP4K2B, ALG6, NCK1, GNAQ, ITPK1, IVNS1ABP, IGFBP2, NOX1, ITGBL1, CADPS2, DBF4, RHOA, LILRB3, RPA1, GNA11

Gene set: BTF3P11
basic transcription factor 3 pseudogene 11 (NCBI Entrez Gene Database, 690)
Link: https://ncbi.nlm.nih.gov/gene/690
